Organism: Homo sapiens
Source: Enrichr library L1000 Kinase and GPCR Perturbations
Set type: genes differentially expressed after knockdown, knockout, mutation or overexpression of the named gene
Resource: https://clue.io/

Up-regulated or higher (300):
AARSD1, ABCD1, ABCF3, ACSL6, ADAM17, ADGRF1, AGTPBP1, AKAP5, AMBN, ANKMY1, AOC2, AQR, ARFGEF2, ARHGEF11, ARHGEF2, ARID1A, ASAP1-IT1, ASIC3, ASMTL-AS1, ATG14, ATG7, ATP2A2, ATP2B3, ATXN3, ATXN8OS,
B3GNT4, BAZ2A, BRD1, BRD7P3, BRWD1, BTG4, BTN2A3P, BUB1, C10orf95, C2CD2L, CABP5, CACNA1E, CACNB1, CAMSAP1, CCDC30, CDH3, CDK13, CDKN1A, CEBPB, CEP41, CETN3, CHD7, CHRNA6, CIRBP, CLCN5,
CLDN11, CLOCK, CNKSR2, CORO2B, CRY2, CSF2, CUL7, CYP2U1, DCAF8, DHX8, DLX6, DNAH2, DNAJC16, DOCK9, DRICH1, DSTYK, DYRK3, DYSF, EFCAB6, ELOA, EPB41L5, ERBB3, ETV4, EVI5, EXTL1,
EZH1, FAM76A, FBP2, FBXL18, FGF23, FLAD1, FMO6P, FRMD4A, FUT9, G6PC3, GABRA4, GCN1, GFM1, GNAI1, GPC1, GRK4, GRM5, GTPBP1, HBS1L, HERC2, HERC2P3, HEXIM1, HHIPL2, HIF3A, HLA-DRA,
HLCS, HNRNPD, HOXA5, HPCA, HTR1E, HUWE1, IGF2R, IGHG1, IL1RAPL1, INO80B, INSIG1, ITGA10, ITGB5, JAK3, KCNA2, KCNA4, KCNC3, KCNIP2, KCNJ4, KHDRBS1, KHNYN, KIAA0319L, KIAA1549L, KIF25, KIF25-AS1,
KLF8, KRTAP1-3, KRTAP2-4, LAMTOR5, LARGE1, LARP4B, LCMT2, LGALS4, LILRB1, LILRB3, LINC01963, LOC100131510, LOC100131825, LOC100134713, LOC100507009, LOC145678, LOC730227, LRRC23, LTN1, LY9, MAP3K12, MAPK11, MAPK8IP2, MARF1, MAS1,
MBD1, MBD2, MC1R, MCM3AP, ME2, MED12, MED14, MED23, MEF2D, MIR600HG, MOGAT2, MRTFA, MSRA, MTF2, MTMR3, MTOR, MYH15, MYLK, MYOD1, N4BP3, NET1, NF1, NFX1, NOTCH2, NPC1,
NRAS, NTRK3, OMG, OR12D2, OR1A1, OR2H2, OR52A1, OR7A5, OSBPL9, OTUD4, OTUD7B, PAPOLG, PAXBP1, PCNX2, PHLPP1, PHYHIP, PIGV, PIK3C3, PLXNA1, POLQ, POM121, POU3F1, PRKDC, PRP4K, PSME3,
PTCD2, PTPRJ, PUM1, PXN, QSER1, RAB40AL, RAC2, RARB, RASAL2, RASGRF1, RBM26, RBMS2, RBMXL2, REPS1, RFPL1S, RGS11, RGS7, RLBP1, RNF185, RPAP1, RPE65, RPL10, RPL17, RPL18, RPL24,
RPN1, RPS14, RPS15, RPS23, RRH, RSU1, S100A5, SBF1, SCAF4, SDR39U1, SEMA4F, SEMA7A, SETD4, SH3BP2, SIRPB1, SLC11A2, SLC2A11, SLC35E2A, SLC35F2, SLC49A3, SLC5A4, SLC9A7, SLC9A8, SLCO1C1, SMG6,
SMIM2, SMPD3, SNED1, SNX29, SPAG4, SPAM1, SPG7, SQSTM1, SRCAP, SREBF2, SRSF11, ST3GAL5, STAT6, STK10, STK38, STRN4, SZT2, TAAR5, TAF6, TBX2, TCTN1, THNSL1, THTPA, TMC6, TMC7,
TMSB10, TMUB2, TNKS, TNNI3K, TP63, TRAPPC10, TRDMT1, TUBG2, U2SURP, UCHL5, UNC5B, URB1, USP14, USP9X, VPS13D, VPS53, WDR47, WDR77, WNT8B, ZBED4, ZC3H11A, ZCWPW1, ZNF507, ZNF550, ZNF839

Down-regulated or lower (300):
GALR2, RPL35A, LFNG, IFT54, SCAND2P, OR7C1, ZNF79, SCP2, GOLGA2P5, SIGLEC6, MTRF1L, ABI3BP, RPL37, H4C8, BIRC5, RPS2P45, SHH, KCNV2, HS3ST3B1, TP53AIP1, TIMM8A, TRBV10-2, PVT1, CDHR5, MAP1LC3C,
ADAM18, MYO7B, RPS12, CDIP1, WDCP, PRPS1L1, AGFG2, XYLB, SRP19, SUZ12, AKIRIN2-AS1, TRAIP, ZNF442, MROH9, TACR1, CAT, SDHAF1, FLJ21369, C2orf72, GPRIN2, ZNF549, ZNF813, B4GALT2, FAM182B, LILRP2,
CYLC1, EIF2B3, SLIT3, CYB561, NHEJ1, RPS3A, ANAPC13, RBM34, ARHGAP28, PROC, ZNF44, SLC9A2, GPATCH4, CDC20, GP6, MED16, FLJ11292, CCR6, LARP7, ADRA1D, PSG1, SPATA1, ZHX3, ZBP1, MLLT1,
MAP7D3, EDA, TOP3A, ZSCAN32, PDPK1, LOC202181, CD320, PSMD4, DLGAP2, LOC100294145, ULK4, ZCCHC14, FETUB, AURKA, CRYBB2, ADAMTS8, MATK, GGTLC2, OSGIN2, RGS6, SYTL2, GJA8, KCNJ5, CFHR5, PMFBP1,
HLA-DOA, SCARB1, ZNF174, NR2E1, RRP8, CHRNA4, GMPS, SOCS7, TRPC3, DNAJC22, LOC220077, FAABTP, LOC1720, MSI1, PCYT1B, HNF4A, CAST, MAGEC3, NR5A1, SLC25A23, SYCP1, P2RY4, F10, CHAF1A, OVOL2,
ABL2, CCDC15, CYLC2, H2AC15, PKD2L2, SLC25A21, TRGV5, POU3F4, KIAA0087, LOC100130741, WDR25, TNFRSF13B, GMEB2, AKAP4, HNRNPA3P1, PTGER3, H2AX, TRPC7, IL12A, IBA57, CHRNB3, DKFZP434A062, CENPO, GIPR, PTH,
DSCC1, DDR1-DT, DPYSL4, KRT32, ADRA1A, DOHH, MYO7A, PPP1R2C, PLSCR2, NPAS3, RPS18, EPO, PITX1, PYCR1, PIK3R2, CACNA1B, DNPEP, CREB3L1, PSME2, ABCC6, TSSK1B, HNF1A, ETV7, ABCG5, ERC2-IT1,
CCIN, HOXC5, RPLP0, COG7, ASIC4, RABEPK, SOX1, ZW10, MTNR1A, RPL41, GSG1, MSH6, LPAL2, ALPI, C5AR2, CCNH, HAT1, LLPH, SLC18A1, CPN1, RPS15A, PRMT2IP, ARMC7, RPS6, TRIM15,
BOK, TONSL, HMGN5, GFER, KCNQ4, LOC644450, ST8SIA2, NUP188, TAS2R9, PLPPR2, NCAPH2, ADAM2, LINC01558, DDO, FLT3LG, RPSA, PUF60, GPR31, ZPR1P1, SGF29, KHK, CHRD, IMPG2, SENP5, TEDC2,
MRNIP, MROH7, HOXD9, PRDM16, PPY2P, SNTB2, GH2, CDADC1, PARD6B, NXPH4, MTHFD2, GRTP1, HOXB8, RNF8, CCDC144A, RMND5B, KLF17P1, BDH1, AP4E1, ZNF460, NUP133, CDKL1, PHF7, PRDM9, HAUS5,
NOP14-AS1, PSORS1C1, PPEF2, DRD3, APOA2, TNP2, SPDEF, AMBP, ELOA2, KIR2DL1, ZNF771, PPARD, HFE, ZNF614, ELL, E2F1, NUDT7, WDR59, RPS24, ERP44, RPL23A, RARA, ARVCF, TRPM3, ZNF234,
SMIM14, PCDHA2, EXOG, SLC13A4, TOE1, TIMELESS, BCL2, RING1, PCNA, TEX261, NPY2R, PON1, MSR1, SSTR1, AMELX, PAX7, OR3A2, ZNF205-AS1, MRPL20, WRAP53, CCDC40, JPH2, PRKN, RARS2, GABARAPL3

Gene list: STK38L knockdown 96h HT29
